# CPC020 PC3 24H-fludarabine-10.0

Organism: Homo sapiens
Source: Enrichr library LINCS L1000 Chem Pert
Set type: genes differentially expressed after treatment with a drug or compound
Resource: https://clue.io/

Up-regulated or higher (15):
- DCAF11 (DDB1 and CUL4 associated factor 11)
- CRTC3 (CREB regulated transcription coactivator 3)
- APOE (apolipoprotein E)
- PNLIPRP2 (pancreatic lipase related protein 2 (gene/pseudogene))
- RAB27A (RAB27A, member RAS oncogene family)
- GAPDH (glyceraldehyde-3-phosphate dehydrogenase)
- DKK3 (dickkopf Wnt signaling pathway inhibitor 3)
- CASKIN2 (CASK interacting protein 2)
- NR2F6 (nuclear receptor subfamily 2 group F member 6)
- ITGB3 (integrin subunit beta 3)
- SNCA (synuclein alpha)
- ACKR4 (atypical chemokine receptor 4)
- CRY2 (cryptochrome circadian regulator 2)
- NOS3 (nitric oxide synthase 3)
- PMPCA (peptidase, mitochondrial processing subunit alpha)

Down-regulated or lower (7):
OXCT1 SMNDC1 HLA-DMA DAXX HLA-DRA NIPSNAP2 TSPAN4
